Organism: Homo sapiens
Source: Harmonizome dataset GEO Signatures of Differentially Expressed Genes for Viral Infections
Set type: virus perturbation
Association: gene-virus associations by differential expression of gene following viral infection
Measurement: gene expression by microarray

Increased expression (300):
NINJ1, TP53BP2, KEAP1, UBE2D1, ABCC1, NFKB1, GCH1, TNFAIP8, IER3, NR3C1, HIVEP2, ATP6V1F, TNFAIP6, NPM1, DENND5A, NFKBIA, CKS2, CD80, IQGAP2, RELA, MLH1, MAP3K4, TRAF1, CADM4, CRIM1,
RFTN1, OPTN, RPL36AL, PRDX1, NRP2, RHOQ, WTAP, RDX, PRRC2C, AMIGO2, HLA-F, SEC24A, COX17, HIVEP1, HNRNPC, S1PR3, CASP4, PIM1, PLEK, PIM2, KXD1, SEC22B, B2M, RPS29, FLT1,
EMC2, WSB2, ADORA2A, TSPO, STAT5A, ATP6V1B2, TNF, U2AF1, PPP3CC, C2, AGRN, NUCLEOLIN, LYN, GBP2, CCT4, AK4, DYRK3, DUSP9, RIPOR2, ATP6V1H, PCDH1, RPL24, HCAR3, SERPINB9, RANBP1,
ARC, SHH, MET, TNFAIP3, DDX19A, NAB1, BLM, HLA-A, RAP1B, NFE2L2, SLAMF1, SFN, NFKB2, USP12, CSTF3, KDM5B, UBE2J1, RPS27, TNFRSF14, PTPN1, PTGER4, OSGIN2, GGT5, BACH1, PSMA3,
MAK16, SERBP1, FGR, ELK1, PGM3, RPS19, ADA, MAP3K5, GYPC, AMPD3, EIF4G2, STX11, TFRC, NUBP1, CDC42EP3, CUL7, TICAM1, SCN1B, IFNAR2, CTNS, NOTCH2, DBI, ACO1, ZHX2, CFLAR,
LRIG1, GCLM, TBC1D9, WDR62, TJP2, ILF2, NBN, CD40, CASP1, BCLAF1, RNASEH1, EZH2, HLA-G, CSK, CRHR2, PTPRJ, NPTN, DKFZP586I1420, DUSP2, HPN, PRSS22, CD34, TRA2A, TRAF4, GGCT,
ICAM1, CUL2, ST6GAL1, DARS1, GADD45B, DDC, KYNU, BCS1L, TALDO1, HLA-DRA, CCDC57, SP140, PKD2, BTG3, TNIP1, ACAT2, CLIC4, DDX39A, LSS, EIF2AK2, ABRAXAS2, ANKLE2, MRPL9, CSF2, TNFAIP2,
CHRNA2, JAK1, FNBP1, GZMB, BASP1, PTBP1, NECAP1, ATP2B1, STAT4, ACTB, HAB1, INHBA, CSF3, BAZ1A, ANXA7, RYBP, GPR137B, RPS20, EIF2S1, CELF1, KRT13, TXN, PLEKHB2, SLC7A7, HPCA,
UBC, CRYZ, TBX5, CCND2, WBP4, GLA, DDX51, ACSL1, LAMP3, IL4R, MCCC2, STK10, AANAT, SUSD6, SFI1, TNFRSF1B, GM2A, SOCS1, ABTB2, ADCY9, CSH1, IL6, ARF1, EHD1, C1QB,
ESPL1, CYP11A1, PPP1R15A, MGAT3, CTNNB1, H6PD, STAT1, LYRM1, DNAJB6, CAD, DNAJA1, PPM1H, IRF8, LTA, ATP13A3, PSMB4, CAMKK2, RAB21, OTUD4, RAC2, BCL2A1, SNN, EEF1A1, PISD, MMP14,
TPP1, SRSF11, MORC3, ADRA1A, MED13L, GTPBP1, DMBT1, CLIC2, RIPK2, VIM, LPCAT1, GSDME, PIBF1, MIR9-1HG, LIMK2, EFNB1, NFIX, FH, TRIM16, PLAGL2, CDK6, RNF115, HSP90AB1, UBE2G2, CSTB,
BID, SPECC1L, CDKN1A, CDK7, MXRA8, CTRL, KAT2A, TREH, TAP1, INSL3, KARS1, PDE4B, DNAJC3, ETS2, PSMA5, N4BP1, OAS2, KAT5, ADD2, SEC13, IL15RA, CD69, RANBP2, PRPF3, ALDH4A1

Decreased expression (300):
RAB6A, BCKDK, DGKA, PLD3, TYROBP, SUGP1, GMFG, RASA1, RGS19, TADA3, DDAH2, CAPZB, TGOLN2, RAB14, PLEKHO2, DOK2, CTNNA1, AGPAT2, ILK, DEGS1, ATOSB, DNASE1L1, ZNF148, YTHDC1, PRKCSH,
NPC2, COASY, MARCKSL1, SMARCD2, GRN, ATP6V0C, DCTN3, GUSB, DR1, CNPY3, ZFP36L1, SRRM1, ATP2A3, TYRO3, UQCRC1, CTDNEP1, XPO7, TATDN2, IRF3, UQCR11, PHF8, NCKAP1L, SDHC, FBXO7, PUM2,
DYNC1I2, RPS6KA1, CTBP1, RNF10, YWHAZ, OS9, NUMA1, ARF6, RNF41, POLR2F, KDELR1, STK24, USP9X, S100A11, DIAPH1, RXRA, SEC23A, HDLBP, BIN1, IL1RAP, TAF12, ATP5MC3, TBXAS1, ECH1, PLP2,
RRAGA, ARRB2, SEPTIN2, TRAPPC8, KDM2A, CUX1, PPP1CA, LTBR, FLII, AP2S1, ARHGEF18, MAPKAPK3, ARF3, ACADVL, TRIM33, SLC75A1, AP3S1, FKBP1A, CIB1, DRG1, RRBP1, IFI30, SH3GL1, PITPNM1, DYRK1B,
RASSF1, FOXJ2, HLA-DMA, GOLGA2, BLMH, AMPD2, ACAA2, CBFB, DNMBP, EIF4E2, PLXNB2, STAU1, ELF4, DOK1, RUSC1, TNFRSF1A, PTOV1, TGFBI, APLP2, TIMP2, GLO1, ACLY, STX6, PIGB, NDUFB1,
MYCBP, HNRNPU, RBBP4, NEDD8, VIPR1, BCAP31, RTL8C, SYPL1, BAZ1B, LMNA, TMBIM6, KIAA0232, ACYP1, XRCC5, PIN1, SIVA1, CTDSP2, LYL1, TOR1A, STXBP2, USP4, POLD4, GGA2, ZMIZ1, RAB8A,
ATRN, ARHGEF7, PEX2, NCOA6, AKAP10, MEA1, SKI, MSN, TUSC2, MAPKAP1, TAX1BP1, HPCAL1, BEST1, RHOA, TGIF1, TSC22D4, PFDN5, DNAJB12, ANKS1A, ARPC3, PHC2, SLC25A1, POLE, MSL1, NISCH,
NFYB, NSF, AP2M1, WIPI2, EEF1G, SH3BGRL, PPP2R1B, HEXA, IDS, FDFT1, SETD3, UBAC1, PHIP, PECAM1, MAP3K7, RAP1GDS1, UBE2D2, BAG5, PGAM1, MKLN1, VAMP3, MAPRE3, VPS52, ELF2, ANXA11,
CASP9, EZR, CCS, GLUD1, PNPLA6, CDK2AP1, ARNT, RAP2B, POLR2J, ASCC2, WAS, PABPC1, SOCS6, NDUFAF3, PPM1A, SUPT4H1, NDUFA6, ELOB, SPHK2, MACROH2A1, CRKL, VCAN, SARS1, ACP5, MED20,
HLA-DMB, ERF, COX7A2L, MNT, PCBP1, ARHGDIB, DHRS7, CD14, ABCF3, GDI2, TOB1, PAF1, DLEU2, DRAP1, LGALS1, ACTR2, CLIP1, SMAD2, ALDOA, ZMPSTE24, PDXDC1, CD86, ENC1, FCGR3B, HIPK1,
RXRB, NFATC2IP, BMP2K, PMS2P3, NDUFA1, AHCYL1, FKBP15, NDUFS5, COX6B1, USP22, BMI1, SETD1B, FRAT2, UBE2G1, RER1, HMGCR, TGFBR1, RPL27A, GBE1, DGKZ, TSPYL4, IFFO1, PCMT1, SDF2, ATP5PD,
RREB1, FLNB, PSAP, CDYL, SASH3, RRAS, TCIRG1, NOTCH3, SNX3, SLC31A1, S1PR4, RTN4, VEZF1, PSMD10, SFXN3, ENG, GTF2E1, PGRMC2, RBL2, CBL, REV3L, DNAJC13, MEF2D, GTF2F1, MAN2B1

Gene set: HCMV_4Hour_20173022_GSE11408
Study: GSE11408
Link: http://www.ncbi.nlm.nih.gov/geo/query/acc.cgi?acc=GSE11408
